Set: Indomethacin-12 mg/kg in Water-Rat-Liver-3d
Species: Rattus norvegicus
Database: Enrichr library DrugMatrix
Set type: genes differentially expressed in rat or human cells and tissues after a compound
Resource: https://ntp.niehs.nih.gov/drugmatrix/

Up-regulated or higher (277):
Cops9, Vdac2, Ubl3, Timm8a1, A2m, Ran, Clu, Snrpel1, Zc3h15-ps3, Eef1b2, Serpina3n, Pacc1, Pdia5, Rnaset2, Rnasek, As3mt, Serping1, Kdelr2, Slc25a25, Kcnt1, Sar1b, Glul, Mrps7, Rab5if, Adora3,
Dusp7, Sdf2l1, Scn4a, Apcs, Pts, Gabarap, C3, Grpel1, Vegfa, Hspa8, Dennd5a, Pcolce, Snx5, Emc3, Atp6v1f, Atp6ap2, Ece1, Ccl6, RGD1561181, Lurap1l, Fgb, Nudt4, Pnpla2, Hadh, Ugdh,
Uqcrh, Son, Cp, Lgals3, Cdv3l1, Orm1, Hnrnpm, Decr1, Ube2g2, Sds, Fmo5, Rps19, Trappc13, Dcn, Npm1, Npc2, Eif3h, Cd74, Apoa1, Tgoln2, Rpl10a, F10, Mfsd2a, Acsl4, Asic3,
Ctsl, Enc1, Agt, Bri3, Ube2v2, Rps5, Dapk1, Rps11, Slc4a4, Ybx3, Mat1a, Arl8b, Ninj1, Sert1, Capn15, Ctss, Tmem256, Tmed7, Acta2, Herpud1, Chst10, Rps17, Tceal8, Tram1, Farsb,
Cxcl1, Ssr2, Nupr1, Rpl12, Serpina7, Tacr1, Selenof, Araf, Atp1b1, Gda, C13h1orf115, Akap4, Rps3a, Kcna2, Rnase4, Ibsp, Vdac3, Prkar2a, Tyrobp, Zeb1, RT1-Da, Pck1, Vtn, Sdcbp, Popdc2,
Pecr, Fabp7, Manf, Tmem14c, Pgam1, Ywhah, Col4a1, Cd63, Perp, Tmem176a, Rpl23, Btf3, Selenoh, Rpl32, Serpina11, Sec11a, Rbm3, Mbl1, Cyp7a1, Tardbp, Smim14, Gpnmb, Creld2, Rpsa, C9,
Atp6v1a, Tgm2, Mrps5, Ipo7, Slpi, F5, Rbp1, Cdh17, Rhoc, Sec11c, Slc38a3, Lrp11, Fkbp11, Nme2, Pfdn5, Arf4, Plpp5, Btg2, Rbis, Tat, Smad5, Gys2, Ddx27, Hmox1, C1qc,
Cpt1a, Slc40a1, C4bpb, Atp5f1a, Alb, Ghdc, Ccl22, Asgr1, Pabir1, Rps10, Cebpd, Cyp51, RT1-DMb, Ifrd1, Etnk1, Rbbp7, Stt3b, Ehhadh, Lbp, C2, Plac8, Cisd1, Psma6, Cstb, Tbca, Psmb10,
Rack1, Cltc, Rps20, Tagln2, Eif4a1, Tm4sf4, Gc, Acaa1b, Atp2b1, Nlgn2, C1qbp, Rps8, Acox1, Sod2, Vmp1, Retreg1, Idi1, Apoa5, Ldhal1, Tnfrsf9, S100a9, Zfand6, Rps6, Serpina10, Rpl39,
Ncl-ps1, Stat3, Tcp1, Glod5, Fetub, Fam237a, Pcsk6, Cd302, Itih4, Mtss1, Rpl29, Pla1a, Col18a1, Lsm5, Mrpl53, Hspe1, Gadd45a, C1qb, Cfi, Stap2, Hp, Mrps12, Ube2b, Slc38a2, Uba2,
HIAT1, Churc1, Clta, Icam1, C4bpa, Tmed9, Lcn2, Hmga2, Ptpn11, Rcl1, Ctla2a, Cxxc5, Sorbs1, Timm10, Rad23b, Havcr1, Rbbp6, Chmp5, Isyna1, Srm, Vim, Hnrnpk, Tmed10, Pcbp1, Apoa2,
Vps51

Down-regulated or lower (323):
Fads1, Cuta, Cebpa, Ppdpf, LOC120101643, Enpep, Arhgef19, Nfe2l2, Phlda3, Sult1e1, Nsdhl, Mpc1, Slc22a18, Cox5a, Akr1c14, Mtarc2, Selenbp1, Rab29, Kat2b, Osgin1, Slc37a4, Ak3, Sdc2, Cyp2c22, Bkgd,
Cmbl, Aldh3a2, Rdh11, Stac3, Mif, Pfkfb1, Cavin3, Slc66a2, Pttg1ip, Tbce, Stard10, Adra2b, Apoc1, Slco2b1, Dmgdh, Dhrs3, Rab38, Acadm, Slc19a2, Dgat2, Sdhb, Hsd17b10, Hao2, Ccdc47, Cideb,
Cyb5a, Abcb11, Ldha, Gstm1, Gsta3, Itih3, Use1, Atp5mc3, Haao, Akr1a1, Adtrp, Arap1, Fbxw5, Azgp1, Apoe, Pxmp2, Cbs, Rnls, Mrpl15, Mgat4b, Eef2, Cxcl12, Csrp1, Grhpr, Ctdsp1, Baat,
Prph, Acly, Fh, Cyp3a23-3a1, Lrp1, Med11, Swi5, Akr1d1, Dpp4, Ei24, Sod1, Slc2a2, Aox1, Pgrmc1, Nme3, Tle5, Khk, Pah, Hal, Gnmt, Cyp1a2, Osbpl9, Cdip1, Canx, Tmem53,
Tmem223, Cyp3a18, Helz2, Sumo3, Acads, Auh, Ppp1r3c, Cyp2c11, Psmg1, Mdh2, Urod, Hsd17b12, LOC100125365, Slc27a2, Nit2, Insig2, Nr1h4, Retsat, Cyp4f6, Macrod1, Slc39a4, Dab2ip, Psmb3, Acadl, Lipc,
Serpina3c, HSD3B, Ankrd46, Ca3, Sult1a1, Rps15, Dcxr, Pgap6, Abcb6, Ppa1, Tpsb2, Ftcd, Nedd4, Rida, Sigmar1, Lcat, Lyar, Proc, Coa5, Slc22a1, Plpp3, Trap1, Fads2, Crym, Ugt2b15,
Gbe1, Atp5mc1, Gjb1, Xpo7, Mtarc1, Stmp1, Gcgr, Atp5f1c, Sult2a1, Pdia3, Bckdhb, Fbp1, Znrf1, Tollip, Tmem205, Nipsnap1, Ttn, Slc25a30, Tpt1, Nudt16l1, Nnt, Crem, Cth, Map2k5, Acss2,
Atp5mc2, Rbm8a, Adi1, Gckr, Spp2, Msrb1, St3gal6, Mvk, Rpl6, Acad8, Adipor2, Mgat1, Psme1, Dhtkd1, G6pc1, Uqcrc2, Srd5a1, Hsd17b2, Gclm, Fah, Cyp2e1, Serpina3m, Plg, Mrpl16, Ip6k1,
Serpind1, Pbld1, RGD1565889, Ubqln1, Pyroxd2, Ivd, Mpst, Fasn, Prdx1, Dio1, Smim7, Adh1c, RGD1565157, Prodh1, Gdi2, Cyp2a2, Vkorc1, Abat, Comt, Echs1, Ndufb8, Marchf6, Dpyd, Hsd3b7, Fth1,
Fmo1, Nit1, Fahd2a, Ethe1, Usp3, Ang, Psmb7, Atp5po, RGD1564906, Nr1h3, Wfdc2, Kank1, Prkd3, Emc10, Cyp2c6, Cdo1, Urah, Lias, Hibadh, Gls2, Ctsc, Uso1, Slc22a7, Ces1e, Nrep,
Igfbp3, Pon2, Samm50, Papss2, Psmc2, Enpp2, Rcbtb2, Gucy1b2, Acy1, Yipf1, Mpp1, Acsl1, Mgst1, Zfp36l1, Etf1, Mgat2, Ca5a, Eif5, Hrg, Pmvk, Pon1, Ptgr1, Bsg, Ahcy, Ndufs7,
Pccb, Sdf4, Psme4, Selenop, Gsta2, Mcee, Amacr, G0s2, Aifm1, Prodh2, Gamt, Abcc6, Ddc, Dnase1l3, Cyp2f4, Ces1c, Lhpp, Kynu, SULT1C1, Tst, Gclc, Dpys, Zfyve21, Hspb3, Cpb2,
Ephx1, Slc46a1, Alad, Cpn1, Cela1, Mst1, Fabp1, Enpp3, Abcc2, Slc10a1, Ugp2, Slco1a1, Otc, Tmbim6, Echdc2, Rarres2, Csad, Mocs1, Creg1, Maob, Eci3, Naxe
